# GSE94849 7 V 2 PINOMETOSTAT HUMAN

Organism: Homo sapiens
Source: Enrichr library RummaGEO DrugPerturbations 2025
Set type: genes differentially expressed after treatment with a drug or compound
Resource: https://rummageo.com/

Up-regulated or higher (432):
CDK14, RFC5, TCP11L2, CD6, PHACTR1, SPI1, TCTN1, MOB3B, STAP1, SH3BP5, GGA2, ARHGEF18, TLR1, CLEC4A, ADA2, HCLS1, NOP2, STK40, ACY3, ZNF561, SLC61A1, HTR3A, ZSCAN20, EYA4, LANCL2,
VNN2, MAPKAP1, TTPAL, NCOA5, CHL1, ADGRG5, POU2F2, PWWP2A, IRAK1, MYBPC2, LINS1, CD180, ZBTB18, EIF2AK3, FGD4, NELFCD, TARS3, PRUNE2, TLR7, PYHIN1, S1PR2, TTC39C, CEP19, GAPT, EPM2AIP1,
UTP25, RNF144A, RIPOR2, SIGLEC10, CD1E, RPUSD2, MS4A6A, CD79B, RGS2, SBF2, UVRAG, CEP43, DCTN1, NOL6, C3AR1, PRKACB, ZEB2, KCNH8, KLHL5, MOGAT3, CTSZ, ANKRD44, GLMN, EXTL2, TRA2B,
TLR9, IFI30, ROCK2, ADAM19, DUSP5, ARHGEF11, DDX24, CAPSL, CCR6, C6orf89, HGD, JUP, NIBAN3, FCGR2B, MS4A7, ALOX5AP, CTTN, EHD3, ORMDL3, NCOA1, RASAL1, SRSF2, TRMO, TPMT, DPF3,
SLC7A3, RUNDC1, PLEKHA2, CIPC, FGD2, SP140L, DISP1, CXXC1, SLC2A1, RETREG2, GLIPR1, FCER2, ITPR2, INO80, ARHGAP25, LRRK2, GRAP, CD84, P4HA2, RBM19, RHBDF2, PRAG1, IKBKE, DNAJB6, SULF2,
IQCE, BRCC3, NT5E, KDM8, TMEM156, EPC1, UST, KHDRBS3, GFOD1, NEK4, SMIM14, GABPB2, SEPHS1, SLC18B1, MEGF11, HIP1R, EFNB2, NCOA3, IFT70B, NMT2, RANBP2, GLG1, NSUN2, ITGAL, NKAIN4,
BLCAP, CSGALNACT1, SNAP23, MPHOSPH10, DOP1A, FAM167A, ZNF181, PIP5K1B, RGS19, PPP1R3C, SMCR8, SMIM29, SEL1L3, SLC7A7, SP100, NCOA2, RPUSD1, ASPH, TLE1, VPREB3, TRIP11, FAM53B, ZNF675, TSPAN3, TP53INP1,
AP1B1, SLC35D1, CYBB, BICDL1, EML4, MS4A1, RIC1, ZNFX1, LSG1, TRMT61A, HSPH1, STX7, SOCS4, SORBS2, CSMD1, KANK2, OGFRL1, PMEPA1, SP140, ZNF608, CSF2RB, RABEP1, SMYD4, ITGB7, SRSF8,
PNOC, ENTPD7, RNF34, PTPRJ, LIMD2, P2RY10, URB2, SETBP1, HNRNPAB, ATP2A3, AKIRIN1, WASF1, BTG1, PARP9, PBRM1, MMAB, RIPK1, CCDC137, BTBD6, KLF2, PKIG, RESP18, TRIB2, SCAF4, ADAM23,
BMF, FAM111B, NUAK2, PRDM11, JMJD4, WDR81, IBA57, RUBCNL, ZNF831, SRSF6, RNASE6, SCN3A, STRBP, TUBB3, BACH2, EDEM1, TNFRSF13C, ELL3, ENDOD1, MAGEF1, CDC40, TMEM131L, PRKCB, ARAP2, CEMIP2,
CEP135, SEPSECS, KCNMB3, TTC9, MAF, FAM135A, SSX2IP, TRIM38, IRF4, JAML, UBR3, RBM23, ATP6V1A, RBM15, PLD4, EHD4, SCIMP, LYN, PRPF3, DHX9, IRGQ, CSK, HUS1, MMP12, IL21R,
SAMHD1, FMNL3, ZNF778, SPSB1, PATZ1, APBB2, SYVN1, ZFP36L1, SERAC1, S1PR1, PTGER4, MPEG1, DACT1, CD37, HECTD1, SRP19, PCED1B, XXYLT1, AMY2B, ZYG11B, L3MBTL2, UROS, TATDN2, IGLL5, UPF2,
MZB1, OGG1, RAB30, RPGRIP1L, TIMM44, EEPD1, B3GALNT2, HEATR5B, PPFIA1, SEPHS2, DNAJB11, SWAP70, ZC3H12D, KCNK3, HRK, ANXA6, FRMD4B, SPRING1, LARGE1, BLK, MKNK2, SLC43A2, PLCG2, PRL, SEMA4B,
FAM53C, MOXD1, TP53BP1, PIK3AP1, TLR10, IVNS1ABP, MCOLN2, HNRNPM, IKZF3, FCRL4, PTEN, FAM43A, MAP4K1, ASB2, RASSF2, SESN3, APCDD1, CDHR3, NPAT, IRF8, DENND2D, CYP1A1, IL7R, SS18, FCRLA,
CD55, HERPUD1, TASL, SETX, ATP2B1, KLLN, GTF2I, ALDH1A1, GNAZ, PLD6, CHST15, GNG7, ICOSLG, CDKAL1, FCRL5, DRC10, SYT12, DBNL, TLR6, SIK3, KIF3A, SAFB2, RNF19B, MFAP3L, NLGN4X,
PRUNE1, IPCEF1, TOB2, ZNF493, GRK5, TERF2, GPX3, PCF11, KMO, ZBED8L, PPP1R16B, DERL2, GDF11, IFT57, MFSD1, AMMECR1L, DTX3L, DTX1, PROC, BORCS7, LPIN2, PDIA4, IKZF2, FILIP1L, TMEM200A,
N4BP3, ZNF428, CLEC17A, DAPP1, MXD4, BIVM-ERCC5, FAM13B, BCLAF1, AFF3, SEMA7A, HERC5, ZBTB1, CPQ, IRS1, FBXL17, CASK, BTG2, AGA, CHML, PRICKLE1, AKIRIN2, CD19, MACROD2, GRN, ABCB4,
RORA, JAZF1, PHLDA1, GM2A, LRP10, AMMECR1, JUN

Down-regulated or lower (622):
GNAQ, ANKRD33B, HOXA11, GABARAPL1, FAM110C, COL5A1, FAM117A, RNF220, SEPTIN8, UMODL1, TNFRSF1B, LRRFIP1, PCYT2, SCAF11, DAGLB, APOBEC3D, MAPK11, TRAM2, LDLRAD3, HIC1, DYSF, GAB2, GZMA, CARD19, FOXP1,
CSRP1, FANCE, KAZALD1, OBSL1, CHCHD6, RAP1GAP2, LRFN2, STT3B, GPD2, MLLT10, HTR1F, WFS1, CHD1L, SORBS3, FHIP2B, TRIO, ACSL3, REEP3, ARL4C, UCK2, NTNG2, APOBEC3H, SPTLC2, MAPK6, SH3BP4,
SPATA13, FANCD2, NLRX1, SPAG6, ROPN1L, TNFAIP8, SKIDA1, ELOVL5, SELENON, TNF, KBTBD11, SYCE2, CTPS2, LDLRAP1, ADGRE5, MUSK, ESYT2, ZFYVE9, EEF1AKMT3, BCOR, HIPK1, TKT, AFF1, DCP2, CLEC11A,
LONRF1, GNPDA1, GTSE1, TIMP2, MND1, PKMYT1, SDK2, NECTIN2, UBALD2, DHCR7, GTPBP1, PLCG1, CRTAC1, DNMT3B, GALK1, ACBD3, GRAMD1B, MACROD1, LDLR, ERG, THBS4, ICAM1, FAM78A, GBP4, MEIS1,
MYC, ARPP21, VPS26B, ITPKA, MDK, PBX3, HMGCS1, TMEM135, MCTP2, RAB31, SLFN5, GABRR3, HMGCR, GOLGA8N, MAP7, AGBL5, KIF22, DOT1L, ZNF718, RHOBTB3, PHTF1, STYK1, CFAP119, DNAJC1, PLEKHG3,
SLC60A1, P3H4, UBXN10, PDGFA, SOAT1, DDB2, MYO1E, ZNF395, MLKL, ZEB1, ANO6, LGR5, KTN1, RASGRP1, PDPK1, ATP8B4, SKAP2, TEC, RIMS3, PECR, BAIAP2L1, LITAF, TESC, NKD2, ERMP1,
DNM2, LIMS1, STARD4, SLC4A7, HRH2, ERGIC1, CYFIP1, RPTOR, HOXA3, RPS6KA5, ACADS, KCNK17, PROM1, ACER2, TUBA4A, ACVR2B, GPR150, DARS1, PPARA, SPATA9, MRC2, TSPAN4, BTG3, G2E3, CSF1,
RPS6KA4, STRA6, SPART, CENPA, DOCK10, SORD, NRIP1, PLXNB2, POLR3G, DUSP4, ATP10A, APP, DENND5A, RAG1, PRC1, KIF23, PLPP5, IGF2BP2, HDGFL3, ACTN1, STAMBPL1, TDRKH, IGLL1, IQGAP2, PELI2,
SLC37A1, TRPM2, BCAT2, NMUR1, DHCR24, SACS, APOBEC3G, PFKP, DTNB, GSDME, LRIG1, PPP3CC, SLC16A3, FGFR1, RAG2, MDFIC, AFG2A, HIBADH, FLT1, QRSL1, NEURL1B, LAMC1, PKN3, FAHD2B, MINDY4,
ACTA2, TPST2, COMMD3-BMI1, CDK6, KLF9, ALDH1B1, SNX10, MYO10, GSTP1, FSCN1, RUMY2, DALRD3, SCD, GYPC, EFNA3, CENPH, GNA15, FAHD2A, NOTCH1, FMNL1, XNDC1N, BCAR3, LMBR1, CD59, GOLGA8S,
CKAP5, MTSS2, NPPC, ALDOC, FOXM1, AGTRAP, B4GALT5, INPP5D, SMIM3, PEMT, DCAF16, EXTL3, NGFR, CD93, DHDDS, ACSL1, RGS12, FKBP11, DIPK1B, MYADM, BCL2, NBEAL2, CDKN2D, DOCK9, NME4,
TECR, DHRS11, NDUFV1, CAMKK2, PTGR3, SLC66A3, PCDH10, SPTBN2, LOC102724560, WDFY1, BBC3, EML2, SERINC5, PANK3, SHF, TTLL12, SORT1, CSPG4, SGK1, NDRG1, LRP5, INSIG1, SNX33, KDM5B, VASP,
CYTH1, ACAP1, DUSP16, KDM1A, RASD1, RIOX2, ARHGAP22, GPRIN3, MAP3K20, UBASH3B, MARCHF7, REXO5, RHOC, BATF, PDE7A, ZNF521, SLC29A1, ZMYM1, RAB37, STAT5A, IFITM1, GOLGA8O, RDX, APLP2, FLNB,
TLCD3A, SLCO4A1, TGFB1I1, DNAJC5B, SPINK2, SFXN3, NFS1, FDPS, CFH, PRDX1, CASZ1, PI16, TSHZ1, PLAUR, BTN3A1, ZYX, FOCAD, JARID2, RFESD, PARVG, JCAD, FASN, SUPT3H, ETV5, ISM1,
SH3YL1, B4GALT2, LMO2, COL19A1, EPAS1, SMCO4, MAPKAPK2, PLEKHG1, HSD17B8, CPEB2, PCBP3, LGMN, LMO4, NDUFAF3, TM9SF3, HOXA6, OARD1, HOPX, USP2, EXOSC7, GAS2L3, ACKR4, RAB17, RNF26, GPNMB,
GRAMD4, NFKB1, RETSAT, SLAIN1, ERO1A, EEIG2, GOLGA8R, SLC44A1, IL2RG, POMK, TM7SF3, NEMP1, TNFAIP3, HOXA9, ID3, PXDN, ZMYND11, EGFL7, MYCBP2, OAS3, DNMT3A, NUCB2, ADAM8, RNASE12, MEF2C,
TTC38, IFNAR2, ACLY, SAMSN1, MAPK3, RCAN1, CDPF1, PTP4A3, COQ8A, PTPRE, KDELR1, MMRN2, PSMA6, GALNT12, EPHB3, SCRN2, NEU3, MAPK12, PKDREJ, CRAT, SMAGP, SFT2D1, NOTUM, TSC22D3, HOMER2,
ANKRD27, TMEM219, HOXA10, KIAA0586, TNFRSF10A, CPNE2, CENPV, ASMTL, CCNA1, SREBF1, LPAR6, SNX5, SMPD2, CABLES1, IL17RA, COL18A1, ZNRF1, CD58, RXRA, CCDC88A, EEF1A2, TNFRSF10D, BTN3A2, ORAI3, CRYBG3,
ZC3H12C, TP73, SLC43A1, CERK, GPR132, IL12RB2, CTNNA1, PRR5, HMGXB4, DCXR, TYRO3, AP1S3, LRRC8B, TRAF3IP2, CD40, RTN2, FLT3, NPTX1, GUCY1B1, SLC2A3, CALCOCO2, LTA, CTSB, SESN1, HPS4,
NDUFS4, CHST11, NXN, SCARB2, TRAF5, C1GALT1, MYO6, PHLDB2, CHST12, RASD2, ERLIN2, CYP51A1, GPD1L, SCARF1, SNCB, C2CD2, JMJD1C, KIF2C, ERO1B, AKR1A1, CD69, WLS, PTK2, GMNN, SCAPER,
PAWR, RUNX2, RUSF1, TUBA8, RAD51AP1, FDFT1, CDCA7, TXNDC5, CNKSR3, PMEPA1, CCND3, TEX19, ABTB3, HOXA5, GALNT2, PRKCE, CASP10, MAPK13, CDC25C, ZBTB10, LGALS12, CRYBG1, IL1B, FHIP2A, SATB1,
PDE4D, TNFSF4, CYB5R3, MIF4GD, KIF1C, ADAM10, PLCD1, HOXA13, DRAXIN, TRIP10, CUX2, ENPP1, CDCA3, VPS36, HOXA7, IGFBP2, EVL, ARHGAP11A, TGFBI, GRK2, SLC9A7, TCF7L2, GAS7, SOCS2, DDHD2,
NIPA1, MVD, EMP3, AMOTL1, METTL22, TBC1D8, AMZ2, CCN2, EPB41L2, SEMA4C, ABLIM1, PPM1F, COMMD3, NIBAN2, PFKFB4, ATP8B3, ADA, APOL6, RNF125, PLXNC1, STAT5B, DYRK3, FANCG, RFLNB, ANKH,
TCF12, TTC32, RNF152, ADGRD1, EEF1AKMT2, OAS2, TRIP6, SNX16, CA5B, PPIF, CD300A, ACSS2, ARID3A, NFKBIA, PLCH1, ABHD12, IGFBP7, PKP4, CCL5, GRM4, FZD8, MLPH, MMP17, MED13L, BAHCC1,
CALM3, TTF1, PEX14, RMI2, KIF3C, PRPSAP2, PRKCH, SENP6, RTN4IP1, ANTXR2, CDK16, ARHGAP19, FOXO3, ARHGEF3, ANKRD28, FNBP1, RALB, RREB1, SPRY4, ANXA2R, XBP1, FADS2

Study: GSE94849
